Organism: Homo sapiens
Source: CM4AI KOLF21J CRISPRi Gene Perturbation Atlas, Harmonizome

Up-regulated genes (240):
H2BW2, YWHAH, NPAS4, HOXA11, TRAF2, IFT52, MAGEB1, ABCA8, SAG, GJC2, FAM81B, MT1H, RAB12, PRR14L, RPL28, BSX, PTAR1, SERPINB3, FXYD2, GCGR, TLDC2, MINAR2, PLGRKT, SCNN1B, DDX17,
PTH1R, CIMIP7, PATE2, LRRC32, MED23, CD79A, RHEX, TYR, F2RL3, COBL, RS1, DLX3, HSPA6, BCL2L15, MAP3K19, CLDN34, SPINT3, C18orf32, FGF21, SOX18, CFAP74, GATA5, DACH1, ILDR1, ALOX15,
CRYZL2P-SEC16B, MUC5B, CCDC42, RPL41, TBX19, SMCO3, MYMK, CRX, OR7D2, CABP7, MT1E, C15orf62, VPS52, FBXW8, SECTM1, IGSF9B, CMC1, OLAH, CPED1, RPS9, ART5, NUTM2G, CIDEC, ZNF598, SRRM3,
OTOP2, BDP1, TBC1D26, ZMYM3, ZNF492, FCN1, CCNI2, STX12, CD68, SULT1B1, MANEA, ZBBX, ACKR1, AQP6, SLC25A45, CIMIP2A, CD22, DDB1, CCDC87, PRODH, PCDHB7, HSPB9, DEPP1, AGAP2, SPEG,
AVPR1B, OTOS, C3orf80, PCDHA2, RPL12, SLURP2, CHST5, PCP4L1, TNIP3, CLEC14A, CELA1, KIAA1755, SPA17, FZD1, EZHIP, ENSA, TACC2, SGCG, OR51I2, PPP1R3G, BMP10, OTOR, FGF6, TCAF2, E2F4,
MT1X, CTAG2, HLA-DQA1, ESYT2, TNFRSF6B, CFAP107, HMGB4, PAGE2B, PAX3, SLX1A, PNOC, C1orf174, SHMT2, SLC12A6, TNFRSF19, CA6, SERPIND1, EMCN, GSC2, TTC13, GPR83, IGFL3, H4C12, SLC30A4, COL23A1,
CRTAM, HES2, SLC38A3, UBA52, TLR9, SLC12A3, CIMIP3, VPS53, ZNF835, PLAAT4, OR1L6, TSSK1B, GRIP1, DTX3L, CLEC5A, CYP1A1, INTS10, CRIP3, RBFOX1, LACTB2, TMPRSS3, SLC30A2, CNTF, CYP8B1, NPIPB7,
FECH, UGP2, ALDH3A1, RBIS, PLAAT3, TOMT, RPSA, OR56A5, DERPC, PGLYRP2, ITGA8, OR6F1, GDF6, CNIH1, CFAP276, SLC22A16, CHAD, CTSW, HGD, FLVCR1, AKR1C2, POMT2, DEFB131B, LRRD1, LMF1,
FLCN, SLC6A12, ABCC4, SUCLG2, CEACAM8, ZDHHC7, ACSL5, AGTR1, TCIM, RBPJL, H4C15, ADAM29, SGTB, OR51F2, TBC1D3L, MT1G, BRI3, ARMC2, GALR2, TPT1, GOLGA6L9, SMLR1, CAPN14, INSYN1, FMO1,
PTGDR2, C10orf88, P2RY14, MYBPC3, KIF4B, LRRC38, DDN, NXPE1, GUCY1A1, APOF, JDP2, RNASE11, ANKRD36, TSPAN8, ALDOB

Silenced gene: MRPL11
